# Mst1 Tko Segments Epididymis GSE138519 2

Organism: Mus musculus
Source: Enrichr library RNAseq Automatic GEO Signatures Mouse
Set type: genes differentially expressed between conditions of a GEO RNA-seq study

Up-regulated or higher (247):
D130043K22Rik, Gm13301, Pcdha2, Rps2, Aldh1l1, Aqp9, Tmprss2, Dscaml1, Acsbg1, Mis18bp1, Fxyd2, Tagap1, Zkscan17, Hmgn2, Pbk, Foxn3, Nptx2, Ankrd65, Foxj1, Bcorl1, Bicc1, Tssk2, Itgae, Mt3, Bbox1,
Cyp4a31, Myrf, Ccdc18, Zim1, Ms4a4d, Arid2, Cdc20, Rps15a, Rgs12, Rnps1, Ppp2r2b, Atp6v0a4, Irs1, Muc4, Peg3, Cd200l1, Mki67, Igf2r, Frmd4a, Rpgrip1l, Glb1l3, Camk2n1, Slc26a7, Tmod1, Arhgef19,
Adamts16, Znf41-ps, Igfn1, Gm8091, Ankrd6, Smc4, Dync2h1, Or6z1, Fam171a1, Ncapg, Deptor, Esrrg, Ccdc88c, Cep89, Cfap74, Cplane2, Slc30a3, Zfp991, Myo5c, Uox, Foxp1, Gm5859, Dnah5, Kcnh8, Rab11fip2,
Zfp874a, Tctn1, Hlf, Atp11a, Slc6a17, Plat, Akap13, Prr18, Ly6c1, Cdca3, D630003M21Rik, Rab11fip3, Cda, Misp, Rsph4a, Miip, Esco2, H2-M3, Cenpa, Capza1, Dock8, Gipc2, Gm10600, Cdkn2c, Aqp1,
Kif26a, Kif20b, Prss56, Sord, Spred1, Lrp2, Tmem255a, Parpbp, Gm16464, Tmem254, Lyve1, Cbr1, Mfap3l, Cdk1, Celf5, Ccdc80, Cenpf, Slc7a15, Pamr1, Pik3c2a, Gramd1b, Kcnj16, Erdr1x, Pkhd1, Zfp982,
Ccnb1, Elmod1, Cyp2e1, Kif11, Slc38a3, Cbl, Nedd1, Apaf1, Nin, Chd9, Cep85, Cplane1, Eps8l2, Usp2, Kl, Khsrp, Gm8113, Ccl28, Cep295, Hvcn1, Gm5406, Slc38a1, Hmmr, Tlr12, 4833420G17Rik,
H2-T24, Duxbl1, Ift80, Slc12a2, Gm42878, Haus5, Sult1c2, Cyp2j5, Rnaset2b, Sp5, Selenbp1, Rplp0, Echdc2, Dlgap1, Evx1, Extl1, Nr1h4, Rsph3a, Kank1, Ppih, Gm9923, Irx1, Tmc5, Wipi1, Adgrb1,
Pllp, Tinag, Apba2, Ttk, Ube2c, Chd7, Cblb, Gas2l3, Fam13a, Zfp608, Ppp1cc, Fermt1, Ccdc190, Aadac, Slc30a2, Mad2l1, Esr1, Map3k19, Dnaja4, Egfl6, Ccdc62, Ralgapa2, Ano9, Grb10, Zfp451,
Gm6548, Tdrd1, Tcf7, Itpr3, Plekhg3, Ubd, Dnaaf9, Ush1c, Apobec3, Hoxd10, Myo7a, Cys1, Stmn1, Wdr90, Kif6, Scube1, Cacng4, Tshr, Ccna2, Ptch2, Cd24a, Eef2k, Cfap300, Slco2b1, Slc26a3,
Carnmt1, Abr, Tmem229a, Fabp5, Cfap99, Mcf2l, Rpl3, Samd14, Rspo1, Spata31f1b, Dpys, Arrb1, Rph3al, Myo15b, Miga1, Igfbp2, Keg1, Rps13, Mcoln3, Fyb2, Gvin4, Aldob

Down-regulated or lower (250):
1600014C10Rik, 2510009E07Rik, 4930438A08Rik, 9630041A04Rik, Abcb9, Abracl, Acat3, Ace2, Actg2, Adam28, Adra2c, Aff2, Agmo, Agr2, AI467606, Akr7a5, Alad, Aldh1a7, Alg1, Angptl7, Ank2, Apoc1, Apoe, Arhgef4, Armcx6,
Dok1, Asb11, Asns, Atp1b3, Atp6v0c-ps2, Auh, BC064078, Bglap3, Bricd5, Btla, C1ql4, C1qtnf1, Ca12, Capn3, Cd63, Ceacam10, Cebpa, Chmp6, Cilp2, Clec11a, Clpsl2, Col17a1, Cpe, Cpeb1, Cpne5,
Cpxm2, Cst12, Ctsh, Ctxnd1, Cyb5r2, Def6, Defb12, Defb18, Defb45, Defb48, Dlk2, Dnase1l2, Dusp28, Dysf, Epcip, Epdr1, Eppin, Esrrb, Eva1c, Fbxo6, Fcna, Fetub, Fga, Fkbp11, Folh1,
Fxyd3, Gabarapl1, Galnt14, Gcnt1, Glce, Gldn, Glo1, Glo1-ps, Glrb, Gm17131, GM17555, GM21958, Gm2427, Gm6311, Gm6969, Gm8116, Gm8730, Gm9625, Gnai1, Gpatch11, Gpd1l, Gpr153, Gpx8, Hdhd3, Hebp2,
Hexb, Hsbp1l1, Htr5b, Ifi44l, Il10rb, Impact, Inhbb, Inpp5f, Ism2, Itih2, Kcnc3, Kcnh3, Kcnj11, Kctd17, Kdm2b, Klrb1a, Klri1, Krt15, Lcn10, Lcn12, Lcn5, Lipc, Lipf, Lipk, Loxl3,
Lrcol1, Lrpap1, Lypd8, Lyplal1, Map2, Map7d2, Mbnl3, Mef2a, Megf9, Metrnl, Mien1, Mospd1, Mospd2, Pfn2, Mpp7, Mpzl3, Mrpl41, Muc5b, Nav3, Naxd, Ncf1, Nckipsd, Ncmap, Ndufa12-ps, Nebl,
Nipal2, Nipal4, Nmrk1, Nol3, Nrarp, Nxpe2, Nxpe4, Oxtr, Pacsin1, Padi1, Padi2, Pafah2, Papss1, Pate13, Pdk1, Pebp1, Pepd, Phgdh, Pi16, Pik3c2g, Pkp1, Pla2g5, Plcd1, Plk2, Pmel,
Polr2g, Ppihl, Ppy, Prdx5, Prelid3a, Prnp, Prune2, Psmb4, Psmc2, Psmc5, Pgf, Ptpn5, Qpct, Qsox2, Rab39b, Rabep1, Reep5, Rem1, Rfk, Rmdn3, Rnase13, Rnase9, Rnaset2a, Rnf181, Rnf26rt,
Robo1, Ror2, Rpl3-ps1, Rpp21, Rufy4, S100a1, S100b, S1pr3, Sc5d, Scand1, Scel, Sema3b, Serpina1f, Shc4, Gda, Slc25a25, Slc34a2, Slc66a1, Smpdl3a, Snrpn, Sohlh1, Spats2, Spink11, Srgn, Sstr1,
Stc2, Supt3, Syk, Tbc1d2, Teddm2, Tenm4, Tfb1m, Tlcd2, Tlcd4, Tmed3, Tmem242, Tnfaip2, Trim36, Trp53i11, Tspan13, Tyro3, Ubiad1, Upk1a, Vopp1, Vps37b, Wfdc9, Wls, Yap1, Zfand2a, Zfp773

Study: GSE138519
